# CPC010 HA1E 6H-stock1n-27488-10.0

Organism: Homo sapiens
Source: Enrichr library LINCS L1000 Chem Pert
Set type: genes differentially expressed after treatment with a drug or compound
Resource: https://clue.io/

Up-regulated or higher (64):
ABCA4, ADH5, AK2, ANKRA2, APOE, ARHGEF3, BATF, BIRC2, BNC2, BRIX1, C5, CACYBP, CAPN1, CCDC25, CCL25, CDV3, CEP85, CIZ1, CLTA, COMMD4, CR2, CYP1A2, DERA, DICER1, DSG2,
EDA, EHD1, EHD2, EP400, ERG, FLT1, GLRA3, GRN, HIGD1B, HNF4G, HOMER2, HSP90B1, HSPH1, IER3IP1, IGHM, IL6ST, ITGA2, ITGA2B, ITGB4, KCNJ12, KIF18B, KNL1, MELK, NOTCH1, NR0B1,
NR0B2, NREP, NUBP2, PHGDH, PMAIP1, POLD4, PTK2B, RHOV, RNH1, TANK, TBC1D1, TMEM97, ZNF132, ZNF586

Down-regulated or lower (42):
BRD4, ITFG2, CD3G, KIF14, ITIH4, NALF2, PIK3R4, ASMT, CASP3, HLA-DRB6, DEGS1, NGRN, CYP2A7, EVC, H2BC8, ENOPH1, CHRNG, CISD1, ATP9A, DTNB, ZPBP, ACOT7, LPGAT1, RUVBL1, TGM1,
ATP6V0C, BAHCC1, ARHGAP25, CD7, B4GALT7, ALDH7A1, OXA1L, APOC2, IMPDH1, LINC01565, DOCK6, HLA-DMA, ATP2B1, ADH7, CCNC, DTX2, FMO2
